# FLT3 knockdown 96h HT29

Organism: Homo sapiens
Source: Enrichr library L1000 Kinase and GPCR Perturbations
Set type: genes differentially expressed after knockdown, knockout, mutation or overexpression of the named gene
Resource: https://clue.io/

Up-regulated or higher (300):
FKBP14, PDE6A, CSHL1, SPPL2B, WDR83OS, RIN1, CADM4, KDM4A, LZTS3, ZCCHC2, DPH2, GP6, BORCS8, LPAL2, RGS12, RCAN3, CLUL1, SRC, AP2M1, HOXA7, DDX49, CFL1, ATXN2, MCCC1, SIRPB1,
MUC13, TWNK, PSMC4, F2RL3, ADRB2, MAMLD1, ADAM18, CSH1, EPHA3, EPHB2, ATP6V0E1, SNAI1, SERPINA3, CDKN2A, POMGNT1, DKFZP434A062, NFS1, SAYSD1, TRADD, APOBEC3F, FLT4, FARSA, AZGP1P1, SMOX, BRF2,
SIRT3, SCARB1, TRIM28, LOC100131532, ERC2-IT1, PRKAG2, NECTIN1, MUC7, CCDC57, YIPF2, EDAR, LOC100287590, MKRN3, MYO1C, EXOSC2, EPB41L2, SDHB, ELAC1, CYBC1, H1-10, NR4A1, F2RL2, HNF1A, CRYBA4, TLX1,
WDR4, TAPT1, SCN10A, SDK2, RPL23A, GLMN, CYLD, WDR48, PLA2G6, HDAC11, KLHL26, CCT7, PPARA, ATP13A2, YJU2B, SIRT5, GPR107, VGLL4, NTF3, HMGB3P1, USPL1, CCDC92, TRAF2, MCPH1, OPA3,
RBMXL2, RPN1, DTNB, HAX1, MALT1, STAT5B, KRT19P2, COL11A2, IL17RC, TPCN1, GMPPA, CHST10, MATN4, PPIL6, IL23A, NTRK2, MAFK, RNASEH2A, ARL6IP4, AHDC1, FSCN3, HMGA1, LOC79999, SLC25A11, CPN2,
NFKBIB, GNA13, COA4, PTPN2, HPR, NRG2, DNM1, RFX2, CDH18, ELOA, TNP1, CSH2, IKBKE, GPR75, TGM4, COX6A1, ARL4D, CACNA1B, HECTD3, GRPEL1, BORCS6, CFAP410, MROH7, RECQL5, HNRNPUL1,
DHX58, ZBTB7A, KCNQ3, MTMR14, PRKCSH, ACSL6, MUC1, CTSL, FGF8, HDC, E2F2, CEBPB, IL9, TSKU, BAHCC1, SYNGR3, RNF121, AIP, SIRPG, KRABD4, KIR2DL2, PML, POMT2, TOMM20, NELFA,
TIAM1, SENP5, USE1, RALBP1, CTNNA3, DUS4L, C12orf43, DNAAF8, MBL1P, APBA1, MBD2, COPZ2, JAM3, MCTP2, KDM5A, RPL13P5, ZFPL1, TENM4, SRRD, RPS27, NAGA, PLEKHA2, HEMK1, LGALS13, EML3,
FSTL4, ZZEF1, LPCAT3, COPS7B, CYB561, MRTFA, ITCH, JADE2, ITPA, EAPP, SDHAF1, GTF2E1, FBL, WDR33, GPX1, HS3ST3B1, IKZF4, GH2, HERC1, MPP1, UPF1, CARF, CYP2C18, IPCEF1, NFIC,
IRGC, DCAF13, PDE11A, PIGR, YJU2, ADPRM, WASF3, PABPC1, TBC1D2B, ETV4, ZBTB32, ZNF280B, TEC, NUP88, ADAMTSL4, MRPL17, KLHL29, HOMER2, EGFR, RALA, MCF2L-AS1, EDEM2, NMT1, NPPA, CCR7,
UBE2D4, WSCD2, RBMS3, EN2, IPPK, NPHS1, NIPAL3, MNAT1, BCL2L14, ARMH3, MIIP, BAIAP2, ECE1, SLC6A13, C2CD2, RBM42, LAMC2, TCL6, USP22, MGAT5, PIGO, PPP4R4, MATN1, LY6G6E, SEC31A,
LMX1B, OTUD7B, CCDC88C, BARX2, TRAF3IP3, IL21, TCP11L1, DNASE1, AIRE, LMF1, KDM8, SEM1, SLC24A2, IL12RB2, ENOX2, ETV3, VIL1, PRDM8, XBP1, PDE6G, MRPS12, CDK5RAP1, CCDC85B, RPS4X, ZNF639

Down-regulated or lower (300):
ABCD2, ACHE, ACKR4, ADAM17, ADAMTS7, ADCYAP1, ADGRF5, ADRA1A, AFF2, AGFG1, AMOT, ANKS1B, AP4E1, APPBP2, ARC, ARL5A, ATP6V0D1, ATXN10, ATXN7L1, B3GALT1, BMP2K, BMP4, BMPR2, BPNT1, BRWD1,
BTG4, BUB1, CAB39, CALCR, CAPN2, CASQ1, CCDC71, CCDC82, CD248, CD44, CDC16, CDC37L1, CDC42, CDC42BPA, CDC45, CDC6, CDH20, CDK11A, CENPN, CEP41, CFAP74, CHD5, CHD9, CHMP4A, CHRNB3,
CLSPN, CPA4, CRHR2, CRYAA, CSNK1G1, CSTPP1, CUL5, CYCS, CYP1A2, CYP2A13, DCT, DDAH1, DDX27, DDX3X, DELEC1, DIAPH3, DLD, DLGAP2, DMD, DNAH2, DNAI2, DNAJC8, DPYD, DUSP8, EGLN1,
ELK4, ELOVL6, EMC9, ENOPH1, EXTL3, FASTKD2, FBN1, FIRRM, FNDC8, FOXE3, FUBP1, FXR1, GABRA3, GABRG3, GALNT11, GEMIN4, GEMIN8, GGA2, GJA9, GJC2, GLP2R, GNAS, GOLGA6A, GREB1, GSG1,
H2AJ, H3-4, H3C6, H3C7, HECA, HERC4, HIGD1B, HSPA8, HSPA9, HTR3A, HTR4, ID2B, IFNA10, IGHA1, INSL6, IQCH, ITGB1, ITSN1, JAG2, JAK3, JCAD, KCNJ1, KCNK15, KIF2A, KIR2DL3,
KIR2DL5A, KIR2DS1, KPNA1, KRT83, KRTAP9-9, LATS1, LBR, LCOR, LIM2, LOC100130331, LOC100131298, LTB4R2, MAGEB4, MAK, MAN1A2, MAPT, MC2R, MGMT, MIS12, MRPL20, MRS2, MTHFD2, MYCN, MYCNOS, MYO3A,
MYO5A, NAALADL1, NAG18, NCK1, NDUFAF5, NHERF2, NHERF4, NHLRC2, NPAP1, NPAS1, NPY2R, NRDE2, NRL, NRP1, NRP2, NSD2, NTN1, NTNG1, NUP153, NUP50, NUP85, OPN1SW, OPRK1, OPRM1, OR2B2,
OR2B6, OR3A1, OR3A2, OR52A1, OSBP, PAFAH1B1, PAK2, PANK2, PARD6B, PCDH11X, PCDHGA11, PCDHGA3, PCLO, PCNX1, PDE3A, PDE7B, PDLIM3, PLEKHH3, PLN, PNLIPRP1, POPDC2, POU2F3, PPP1R2C, PPP2R5A, PREX2,
PRKAR1A, PRKAR1B, PRP4K, PRPS1L1, PRRC2A, PSMC2, PSMD2, PSMD4, PSMD5, PSORS1C1, PTGDR, PTP4A2, PTPN1, PUM3, QRICH1, RAB9BP1, RASGRP2, RB1, RBL1, RBM12, RBM5, REEP5, REG1CP, RELN, RFC2,
RGSL1, RHOBTB1, RNF187, ROBO4, RPGRIP1L, RPL21, RPL7A, RPRD1A, RPS10, RPS29, RRH, SETD4, SH2D3C, SHANK2, SHBG, SLC34A1, SLC5A12, SLC6A2, SLC9A6, SMO, SPAM1, SPTLC3, SRD5A2, SRD5A3, SRPRA,
ST8SIA3, STAB1, STK25, SUMO1, SYCP1, SYN1, TAL1, TEX30, THAP10, THPO, TIA1, TIMM9, TINF2, TMPO, TONSL, TOP3A, TPK1, TPP2, TPT1, TREX2, TRPM3, TSBP1, TSHZ2, TSPAN2, TSR3,
TTC12, TTC21B, TWF1, UBA5, UBE2G1, UBTF, UMOD, UMPS, UNC93A, USP34, USP49, VARS1, VIP, VPS26A, WDR19, WNT3, WNT6, XPA, YOD1, ZFR2, ZNF112, ZNF208, ZNF3, ZNF484, ZNF507
